Organism: Homo sapiens
Source: Harmonizome dataset CM4AI KOLF21J CRISPRi Gene Perturbation Atlas
Set type: gene perturbation
Association: gene-gene perturbation associations by differential expression of gene A following perturbation of gene B
Measurement: gene expression by RNA-seq

Increased expression (224):
WEE2, PDZD9, SLC25A45, CXorf65, CLSTN2, LMO1, AADACL4, LRRC55, KCNJ9, KCNJ1, BMP8B, UNC13C, PCDHB6, SRL, TSSK4, PLEKHG7, NOTO, CLEC12A, FGD2, IZUMO3, ALOX15, LRRTM2, BTC, GFAP, SIGLEC7,
KCNE4, LRRC63, NAA11, TAS2R10, GRIN2C, MPL, SLC39A12, CPLX1, UBE2NL, C2orf78, ARPP21, TMEM71, OPRL1, GABRA4, SSTR5, TNFSF10, MFAP5, SLC23A1, LYNX1, BIRC3, NCKAP1L, GNAT3, CHPT1, CIMIP4, VN1R1,
CXCL13, SPEM1, FOXN4, SLC2A2, APOBEC3G, ANO3, IQCF1, IGSF22, SRPK3, CCER2, CLDN14, SPEGNB, SMIM32, THSD8, H3-7, TMEM225B, CFAP107, H3-5, STING1, OTOF, GBP4, TOP1, SPATA22, OVOL1, KCNT1,
ZAN, SLC45A2, KCNAB3, ZIC4, NPIPB9, FCGR2A, IL31RA, ERVFRD-1, GSC, ABHD15, VSIG8, HTR3E, TRPA1, CNTN6, PCDHGC4, MOV10L1, ABCB11, LGSN, WNT9B, GPR85, FPR3, LVRN, DMTN, C11orf96, CLRN1,
CXCR6, SMIM24, KAZALD1, CGB7, TBXA2R, COX7B2, IL1A, TEKT5, BTNL2, KCNS1, FATE1, PDCD1, OR3A1, APOD, NACA2, TMEM132E, DNAJB13, ZSCAN2, OPRK1, EXTL1, EFCAB9, PCDH12, CYP26B1, ABLIM3, SERPINB5,
KCNA7, CASQ1, PCDH20, LRRN4, MACROD1, EIF4E1B, UPK1B, SIDT1, MYLK2, LRRC25, SLC38A3, KLK7, UTS2B, KCNV1, RBM24, ANKRD55, TPPP3, SCNN1B, TPTE2, PRH2, IDI2, HSPB2, IL18R1, TGM6, A1CF,
NMUR2, AGBL4, CLCNKB, DUOXA1, TSKS, TMPRSS13, SLC51B, SDSL, AMDHD1, RP1, NR4A3, SETD6, ANXA2R, RBP4, SGK2, ICAM2, C5orf46, ZNF396, RAB7B, ZBED8, TRPM5, ASAH2, ZNF534, CHRM4, CARNS1,
AOC3, BATF2, ECM1, DNAJC22, CHAD, EIF2A, RASD2, GOLGA8H, SLX4IP, RPS19, TCEAL9, NRBF2, LOC124902436, C10orf143, FRMPD1, ODAD1, TMEM86A, F10, ZNF687, ZNF615, CNOT6L, CHGB, GALR3, MCUB, ZNF215,
CDIPT, DGCR6L, RAG2, LDOC1, CHD6, PTMA, BRK1, CCDC15, MPHOSPH6, STEAP1B, NANOS1, NOL7, MTIF3, RLF, ZNF773, COA5, POFUT1, OCIAD1, VSIG10, MED10, GPAT4, RHBDD1, DNAJA1, FN1

Decreased expression (110):
- ARHGEF15 (Rho guanine nucleotide exchange factor 15)
- KCTD4 (potassium channel tetramerization domain containing 4)
- ZNF467 (zinc finger protein 467)
- PF4V1 (platelet factor 4 variant 1)
- DCAF4L1 (DDB1 and CUL4 associated factor 4 like 1)
- C10orf90 (chromosome 10 open reading frame 90)
- VWC2 (von Willebrand factor C domain containing 2)
- ZNF492 (zinc finger protein 492)
- NOS2 (nitric oxide synthase 2)
- NKX3-1 (NK3 homeobox 1)
- ATP13A3 (ATPase 13A3)
- PCDHA5 (protocadherin alpha 5)
- KMO (kynurenine 3-monooxygenase)
- SLC4A9 (solute carrier family 4 member 9)
- UPK3A (uroplakin 3A)
- S100A2 (S100 calcium binding protein A2)
- IDUA (alpha-L-iduronidase)
- HEPHL1 (hephaestin like 1)
- MEF2C (myocyte enhancer factor 2C)
- ARHGAP30 (Rho GTPase activating protein 30)
- ATG4A (autophagy related 4A cysteine peptidase)
- SPTB (spectrin beta, erythrocytic)
- PRDM1 (PR/SET domain 1)
- CFAP54 (cilia and flagella associated protein 54)
- ZNF804A (zinc finger protein 804A)
- VSTM2B (V-set and transmembrane domain containing 2B)
- BTBD18 (BTB domain containing 18)
- CD48 (CD48 molecule)
- C6orf118 (chromosome 6 open reading frame 118)
- COL17A1 (collagen type XVII alpha 1 chain)
- CNGB3 (cyclic nucleotide gated channel subunit beta 3)
- SLC49A3 (solute carrier family 49 member 3)
- TERB1 (telomere repeat binding bouquet formation protein 1)
- SPEF2 (sperm flagellar and cilia associated 2)
- SMIM10 (small integral membrane protein 10)
- CFAP299 (cilia and flagella associated protein 299)
- IGSF10 (immunoglobulin superfamily member 10)
- H4C6 (H4 clustered histone 6)
- FBXO15 (F-box protein 15)
- SLC17A6 (solute carrier family 17 member 6)
- OR52N2 (olfactory receptor family 52 subfamily N member 2)
- OR6A2 (olfactory receptor family 6 subfamily A member 2)
- LMOD1 (leiomodin 1)
- PABPC1L2B (poly(A) binding protein cytoplasmic 1 like 2B)
- OR3A2 (olfactory receptor family 3 subfamily A member 2)
- CNTN5 (contactin 5)
- HEY1 (hes related family bHLH transcription factor with YRPW motif 1)
- TNN (tenascin N)
- AANAT (aralkylamine N-acetyltransferase)
- FRAT1 (FRAT regulator of Wnt signaling pathway 1)
- SMIM41 (small integral membrane protein 41)
- SMIM38 (small integral membrane protein 38)
- PCDHGA6 (protocadherin gamma subfamily A, 6)
- XK (X-linked Kx blood group antigen, Kell and VPS13A binding protein)
- DHH (desert hedgehog signaling molecule)
- MPZL3 (myelin protein zero like 3)
- TMEM200B (transmembrane protein 200B)
- TMEM187 (transmembrane protein 187)
- HPS1 (HPS1 biogenesis of lysosomal organelles complex 3 subunit 1)
- MARCHF4 (membrane associated ring-CH-type finger 4)
- MYO18B (myosin XVIIIB)
- INSYN2B (inhibitory synaptic factor family member 2B)
- ZFP3 (ZFP3 zinc finger protein)
- CAPN12 (calpain 12)
- TULP4 (TUB like protein 4)
- KLK8 (kallikrein related peptidase 8)
- SPATC1 (spermatogenesis and centriole associated 1)
- MISO1 (mitochondrial inner membrane subdomain organizer 1)
- TTC1 (tetratricopeptide repeat domain 1)
- CEP19 (centrosomal protein 19)
- TGIF2 (TGFB induced factor homeobox 2)
- METAP1 (methionyl aminopeptidase 1)
- ZNF721 (zinc finger protein 721)
- EGR1 (early growth response 1)
- SPDYE21 (speedy/RINGO cell cycle regulator family member E21)
- TMEM209 (transmembrane protein 209)
- FBLIM1 (filamin binding LIM protein 1)
- MASP2 (MBL associated serine protease 2)
- CTNND2 (catenin delta 2)
- PTPDC1 (protein tyrosine phosphatase domain containing 1)
- NANP (N-acetylneuraminic acid phosphatase)
- CKAP2 (cytoskeleton associated protein 2)
- PLGRKT (plasminogen receptor with a C-terminal lysine)
- MT1G (metallothionein 1G)
- COPE (coat protein complex I subunit epsilon)
- SLC25A23 (solute carrier family 25 member 23)
- LEAP2 (liver enriched antimicrobial peptide 2)
- CPTP (ceramide-1-phosphate transfer protein)
- H2BC13 (H2B clustered histone 13)
- METTL26 (methyltransferase like 26)
- KBTBD12 (kelch repeat and BTB domain containing 12)
- DUSP5 (dual specificity phosphatase 5)
- BBS9 (Bardet-Biedl syndrome 9)
- GNPDA1 (glucosamine-6-phosphate deaminase 1)
- GNG3 (G protein subunit gamma 3)
- BTN3A1 (butyrophilin subfamily 3 member A1)
- FAM149B1 (family with sequence similarity 149 member B1)
- DDX10 (DEAD-box helicase 10)
- LIPA (lipase A, lysosomal acid type)
- FBXL5 (F-box and leucine rich repeat protein 5)
- CDK5R1 (cyclin dependent kinase 5 regulatory subunit 1)
- PRELID1 (PRELI domain containing 1)
- COPRS (coordinator of PRMT5 and differentiation stimulator)
- VPS37A (VPS37A subunit of ESCRT-I)
- TANGO6 (transport and golgi organization 6 homolog)
- BLTP1 (bridge-like lipid transfer protein family member 1)
- PIP4K2A (phosphatidylinositol-5-phosphate 4-kinase type 2 alpha)
- POLR2D (RNA polymerase II subunit D)
- MAP1S (microtubule associated protein 1S)
- CDK2AP2 (cyclin dependent kinase 2 associated protein 2)

Set: CIC
capicua transcriptional repressor. The protein encoded by this gene is an ortholog of the Drosophila melanogaster capicua gene, and is a member of the high mobility group (HMG)-box superfamily of transcriptional repressors. This protein contains a conserved HMG domain that is involved in DNA binding and nuclear localization, and a conserved C-terminus. Studies suggest that the N-terminal region of this protein interacts with Atxn1 (GeneID:6310), to form a transcription repressor complex, and in vitro studies suggest that polyglutamine-expansion of ATXN1 may alter the repressor activity of this complex. Mutations in this gene have been associated with olidogdendrogliomas (PMID:21817013). In addition, translocation events resulting in gene fusions of this gene with both DUX4 (GeneID:100288687) and FOXO4 (GeneID:4303) have been associated with round cell sarcomas. There are multiple pseudogenes of this gene found on chromosomes 1, 4, 6, 7, 16, 20, and the Y chromosome. Alternative splicing results in multiple transcript variants encoding different isoforms. [provided by RefSeq, Feb 2015] (NCBI Entrez Gene Database, 23152)
